RIF1
Homo sapiens, Harmonizome dataset CM4AI KOLF21J CRISPRi Gene Perturbation Atlas

replication timing regulatory factor 1. This gene encodes a protein that shares homology with the yeast teleomere binding protein, Rap1 interacting factor 1. This protein localizes to aberrant telomeres may be involved in DNA repair. Alternate splicing results in multiple transcript variants. [provided by RefSeq, Apr 2010] (NCBI Entrez Gene Database, 55183)

Set type: gene perturbation
Association: gene-gene perturbation associations by differential expression of gene A following perturbation of gene B
Measurement: gene expression by RNA-seq

Increased expression (260):
ENTPD2, ZFP92, PCDHA2, KCNE2, DLK1, NTN5, VWF, LDHC, APBB1IP, GJB1, ACTA1, YY2, ELL3, AKNAD1, ARHGEF38, UPK1A, RASL10A, TTLL13, NECTIN4, EXOC3L4, CXCL14, ISLR2, SIX1, C2orf72, TP63,
C19orf38, GDNF, KCNJ8, ENTHD1, CYP2E1, CD209, DPEP2, BLZF1, UNC13C, TM4SF20, AMTN, SLC46A3, PTAFR, UNC45B, RFPL3, FAM221B, LEP, PFKFB1, TWIST1, ABRA, AMPD1, VPREB3, ICAM4, LPO, IL17B,
IL17F, KCNJ9, CFAP53, INS, CACNB3, SPP2, RGPD4, MROH1, SHE, PRDM12, MRC1, PRR22, ABCA6, RP1, PI16, SCPPPQ1, C20orf202, SLC2A5, RSPH4A, ADRB1, TMEM40, DOK7, DOK2, GCSAM, TAF11,
TAF9B, SPRR2A, H2BK1, PLPP4, PNMA8B, EIF2S3B, KY, ROPN1B, AVPR1A, AANAT, ALX4, CCDC42, DLK2, FOXD4L1, NXPE4, CLDN5, TUBA3D, P2RY6, P2RY8, TMEM225, MYBPHL, PDE6C, SLC6A1, HPR, GOLGA6L4,
LRRC73, TIMD4, ABHD15, KLRF1, TLR7, NHLRC1, SCRT2, CXCL16, ANXA10, SLC6A2, ARHGAP20, KLHL41, TBC1D10C, PRM1, GOLGA6B, CALHM3, F2RL2, KCNF1, FIBIN, PCDHGA5, MUC19, SDE2, HHLA2, AQP6, IGFBP7,
ERICH6, IL13, RNF112, SUPT20HL1, EFCAB3, DQX1, KLHL6, S100A14, C11orf91, DHH, KLK5, CHRNA1, GPR150, KCNA1, IL25, GAS2L2, ETV3L, CXorf58, ZNF835, STRC, RIIAD1, GCNT3, MYADML2, CSF1R, DCT,
TBX1, FGB, CRYBA1, SCNN1D, MORN5, GDPD3, NR5A1, SLC38A3, BCL2L15, QRFP, UPK1B, AKR1B15, SLC36A3, CHAD, APOB, GH1, ZNF534, C5AR2, CLCNKB, FZD1, IL10RA, CD80, RHAG, TRPM5, PXT1,
VAX2, PALMD, PF4V1, IL17REL, AHSG, PCDHGB4, IL33, BSX, LOXHD1, C1QTNF7, GP1BA, C22orf23, CDK5RAP3, TRAPPC1, EFNB2, TMEM120A, MUL1, SF3A1, RASA2, EIF4H, RPP21, LDHA, FAM168B, TRIM59, ATP13A5,
SLF1, ZNF550, TYMS, RCE1, RUVBL1, MAP2K2, TRAIP, PLN, PCDHB12, MCM9, PRKAR2A, UPF3B, ADARB2, MFSD2A, C6orf89, DIS3L2, MCRIP1, HLA-DPA1, SLC1A4, TARBP1, TUNAR, ZBED8L, CAPN15, QSOX1, ING1,
UQCRB, NAPA, RPN2, RPUSD4, HCFC2, TMEM87B, ASAH1, LRP5, DNAJC21, ZNF419, LDAH, MRPS14, ABTB2, PEX14, RFC4, SESN3, ENOPH1, HAUS6, PPDPF, RSKR, NRBP2, RAD23B, UBE2H, CENPL, RNASEH2C,
LAMTOR2, CLK3, GALNT1, CCNL1, PYCARD, SFT2D3, KCNK13, ACVR1C, CBY3, FAM194C

Decreased expression (113):
SCD5, H2BC10, SMTNL2, GSG1L, C9orf153, SLC25A14, CYP3A7, MBD6, PTPRE, SLC30A10, ZNF517, JPH2, AGA-DT, PTPRB, SPINT2, LOXL4, B3GNT3, FCGBP, SBNO2, TOMM20L, NPY, DEGS2, EQTN, TSHR, TGFBR3,
HIGD1B, PGLYRP1, CD177, VCX3B, APOBEC3G, RASGRP4, ZCCHC14, P2RX3, EMILIN1, STMND1, HTRA3, PNLIPRP2, LDLRAD2, VEGFD, UBE2QL1, CDH15, ERMN, ZNF541, PATL2, CBR3, SLC52A1, CNGA4, HNRNPUL2, TBC1D16, RNF207,
KAT2B, DPEP3, ZNF841, FAM133A, MSANTD3, LIN9, SNX15, MEX3B, TMPRSS11E, MOG, PDLIM3, WDR27, YIPF4, TARS3, ADCK2, DET1, NAAA, SUN2, ZNF160, STYX, IDH3G, DBF4, SIRT4, MTHFD2L, CMIP,
ZNF396, ZC3H11A, ALOX5, SHISA4, E2F4, SNX8, RBM11, H4C11, VPS26C, BRAF, CASR, TAFA1, STUM, TRIM9, GLG1, PAXBP1, HGH1, SCN8A, PPP1R16B, CDC45, IFT46, GOLIM4, ADRA2C, TSR2, PPM1D,
ZNF491, CHMP1A, STK26, RNF144B, CDKAL1, GTF2H2C, KCTD14, TRMT10C, SPATA33, DHDH, TRIQK, SYK, RAI14
